Organism: Homo sapiens
Source: Enrichr library SysMyo Muscle Gene Sets
Set type: genes differentially expressed in disease samples or models against controls
Resource: http://sys-myo.rhcloud.com/

Down-regulated or lower (209):
ABCA6, ABCA9, ABCG2, ABLIM1, ACKR3, ADAMTS3, ADAMTSL3, ADD3, ADGRD1, ADH1B, ANGPTL6, ANKRD6, ANXA4, APOD, ARHGEF26, ASAP3, ATL1, B3GAT2, BAMBI, BMP5, BMPER, C1orf54, C1R, C1S, C6orf120,
C9, CALCRL, CAPN6, CARD16, CASP1, CCBE1, CD248, CD302, CDC42EP5, CDH12, CDH18, CDO1, CH25H, CLEC11A, CLIC2, CNTN1, CNTN4, COCH, COL12A1, COL14A1, COL1A2, COL24A1, CPED1, CRABP1, CTHRC1,
CTSK, CXCL14, CXCL8, CYP1B1, CYP7B1, CYSLTR1, DACT1, DACT3, DCAF12L1, DCLK1, DHRS3, DIPK1C, DPP4, DPT, EBF1, EBF2, EDNRA, EFEMP1, EGFL6, ELOVL4, ENPP2, EPB41L3, EPS8, EPSTI1, EVA1B,
FAM162B, FAM43A, FAP, FBLN1, FGF18, FMOD, FOXD1, FZD1, FZD2, GADD45G, GAS2, GASK1A, GATA6, GCG, GPRC5B, GREM1, GSN, HAS1, HECW2, HEXB, HGF, HMGCLL1, HSD11B2, HTRA1, IFI16,
IGFBP6, IGSF10, IL1RAPL1, IRF8, IRX1, ISLR, ITM2A, ITM2C, ITPR1, JCAD, KCNE4, KCNK1, KDELR3, KERA, LDB2, LIFR, LINC00645, LINC01133, LINC01139, LINGO2, LOX, LRIG3, LRRC32, LUM, LXN,
LY6H, LYPD1, MAML2, MANSC1, MEOX2, MFAP5, MGST1, MID1, MKX, MMP12, MN1, MRC2, MYOC, NEGR1, NPY1R, NRP1, NRXN1, NTNG1, OAF, OMD, PAPPA, PCOLCE, PCP4, PDGFRA, PDGFRB,
PDGFRL, PEAR1, PID1, PLA2G4A, PLBD1, PLCL1, PLEKHG1, PLPPR4, PLPPR5, PLXNC1, PON3, PPIC, PROCR, PRSS35, PTGS2, QPCT, RAI14, RGL1, ROBO2, RRAS, RSPO3, SCARA3, SCARA5, SERPING1, SFRP1,
SFRP2, SGCD, SH3BP4, SHISA3, SHISA6, SHOX2, SIPA1L1, SLC2A3, SLC40A1, SLITRK6, SOCS3, SRPX, STEAP1, STK39, SULF1, TCF7L2, TENM2, THBS2, THBS4, THY1, TMEM119, TMEM200B, TMTC2, TNMD, TSHZ2,
TSPAN11, TSPAN4, TWIST1, TWIST2, WFDC1, WIF1, WIPI1, XAF1, ZNF185

Set: MGS428 Human fetal FACS purified primary cells skeletal muscle precursor v CD34 pos GSE44227
Study: GSE44227
